Gene list: GSKIP
Organism: Homo sapiens
Source: Harmonizome dataset CM4AI KOLF21J CRISPRi Gene Perturbation Atlas
Set type: gene perturbation
Association: gene-gene perturbation associations by differential expression of gene A following perturbation of gene B
Measurement: gene expression by RNA-seq
GSK3B interacting protein. This gene encodes a protein that is involved as a negative regulator of GSK3-beta in the Wnt signaling pathway. The encoded protein may play a role in the retinoic acid signaling pathway by regulating the functional interactions between GSK3-beta, beta-catenin and cyclin D1, and it regulates the beta-catenin/N-cadherin pool. The encoded protein contains a GSK3-beta interacting domain (GID) in its C-terminus, which is similar to the GID of Axin. The protein also contains an evolutionarily conserved RII-binding domain, which facilitates binding with protein kinase-A and GSK3-beta, enabling its role as an A-kinase anchoring protein. Alternatively spliced transcript variants have been observed for this gene. [provided by RefSeq, Dec 2012] (NCBI Entrez Gene Database, 51527)

Increased expression (234):
SERPINA10 SKOR1 LMO7 TYW1B CA6 ADGB NRROS THRSP ADAMTSL5 CACNG1 MAGED4 VSTM2A CLEC19A KLRK1 OR52A5 HTR5A RSPH6A NANOS3 TSGA13 EPPIN PRODH2 CASP5 SIRPB2 TCP11 RIMBP3C
TMEM132C CYP4A22 ANKRD46 RNASE6 TPRX1 HOXB1 OR5A1 ANXA2R WFDC13 PITX2 STEAP4 IL18R1 SPINK13 MUC22 HBB HBD CRYGB BHMT2 DIO3 BMP3 CLEC14A ADAD1 TMEM52B COLEC10 SPMAP2L
SAG ASB9 MYEOV SPATA25 KL RNF183 CCDC42 FOXD4L5 PLEK2 SAA1 C1QTNF9B MLN SPMIP11 FAM240A LINC02268 TBXT ALPG H2BC1 DEFB108B GBP4 C3AR1 MYH1 SAA4 CNTFR CCDC17
CFAP99 ZNF98 ACR PDILT PLVAP CFHR3 XPNPEP2 SLC6A7 SLC5A1 CLDN9 CLDN2 C1QL3 SLAMF1 SH3TC1 AWAT1 TLR7 IL5 SIM2 AMHR2 MAG ERVFRD-1 VTN AGR2 CST4 BTNL2
PCP2 PDK4 EMX2 SLC7A9 PRM1 GOLGA6B KCNA6 MRGPRE DMRTB1 ZMYND12 GNG8 PLA2G4D KLF1 KRT15 SLC40A1 SMIM22 SLC25A52 SLC6A17 F2RL3 CDH10 TH LGALS12 UTS2R NT5C1B CTSS
SLC38A3 MOS RGS8 TF LRRC73 GPR142 NUPR1 MUC13 VWA7 ZNF831 DHH ANKS4B TEX29 P2RX1 CLEC4A SPINT4 ATP6V0D2 CCDC166 LMX1A ANKRD2 ZBED6 CD80 ITGAD CYP2W1 TMPRSS15
LYZL2 PASD1 BCL2A1 OR6B1 MMP10 PF4V1 XCR1 SLX1A IFNE POTEF AMER3 OR13A1 SCN3A FITM1 DDX4 TBC1D26 SLC22A9 RASSF6 KATNIP NFE2 MUL1 ADAMTS17 NACC1 SH3GL3 CCDC85C
TRIP10 SAV1 IFI6 TMEM87B TIAM2 AGER SV2B CORO1B VAMP3 MTHFD2 RIOX2 TPM3 CALHM2 NMBR HRH1 ITGAM CHCHD7 NXPE1 PITX3 SMIM30 CABCOCO1 GK TSPAN13 SEC61A1 KYAT1
MRPL16 SARNP LOXL4 SH2B1 CPEB1 TRIO GPR19 MTHFD2L CCDC40 DTX1 SLC2A14 GDPD1 STX3 REPS1 COQ7 RAPGEF3 MRFAP1L2 MECOM KLHDC8A IRGM PGD ZNF891 CARD8 EFHD1 MRPL15
UFSP1 JAKMIP1 SCN4A SPC24 POPDC3 LHX8 ATP6V0E1 GCLC AHSP

Decreased expression (116):
TEKT2, ACOX2, GBX1, HLA-DOB, SLC6A1, MORN3, DDX43, YAF2, AGXT2, SRMS, NPFF, NAT16, NRSN1, DSPP, IRX5, CD6, CCDC13, ABCC9, PIK3R6, SRL, ART1, P2RX6, RAD9B, OR52P1, UNC45B,
PTGER2, TYR, CAPN9, SPI1, FAM90A1, IL22RA1, FAM240C, SDR16C5, ASIC3, TLDC2, SLC7A4, ERP44, FAAH, GLIS1, PLCH1, EID3, BUB1, LRRC39, SLC2A8, APLF, IFI27L1, ARMCX3, CYP2R1, BBS4, TSHR,
FSIP1, SHOX, CDNF, SMARCAD1, GPR135, PGPEP1, SLC9C1, DRD4, RARRES1, ABTB3, ZNF862, TNFRSF11B, KPNA6, CYB5D2, IGFBP7, CRHR1, EPHX4, FSD2, ABCC11, TSLP, MYH7B, BIN1, CHMP5, ZBTB1, BOC,
BLOC1S3, THAP6, SELENOS, PCCA, FGF1, DPYD, OGFOD3, FCRLB, BRIP1, YPEL4, LGR5, DUS3L, CAPS2, EHBP1, RALGAPA2, PLCD4, PTPRO, KLF5, TSPAN16, RAG2, OR2AG2, PNMA8B, FABP12, PAQR3, KLC4,
TMEM134, BTG2, PDXP, SFR1, DFFB, ILK, UBXN6, NLGN1, SHISA5, ENDOD1, NBPF11, PFKFB3, GSKIP, KCTD1, VPS39, TMEM39A
